Bulk Wildtype Mutator Mefs GSE153983 1
Mus musculus, Enrichr library RNAseq Automatic GEO Signatures Mouse

Study: GSE153983
Set type: genes differentially expressed between conditions of a GEO RNA-seq study

Up-regulated or higher (250):
Sulf2 Plod2 Il13ra1 Ell2 S1pr3 Fndc3a Lima1 Nacc2 Ank3 Cxcl12 Pcdh19 Tns1 Fbln1 Plod3 Antxr1 Aldh18a1 Fgf2 Nectin1 Serpine1 Mapk12 Abca1 Cux1 Itpr2 Maged2 Fbln2
Wnk4 Angptl2 Colec12 Golga4 Mmp2 Tacc1 Ebf3 Crip2 Osmr Ank Tanc2 Rab11fip5 Ucp2 Dclk1 Ass1 Ank2 Dbn1 Plpp3 Asns Camk1d Pdk1 Cmtm3 Ly6a Ctxnd1 Plcg1
Man2a1 Tor4a Mthfd2 Parvb Pycr1 Pdpn Aldh1l2 Gtf2ird1 Mfap3l Bicc1 Ncs1 P4ha3 Jdp2 Plcd1 Ttyh3 Loxl2 Crtap Ctsk Slc16a3 Krt19 Akap12 Ak4 Rgs19 Fblim1 Apbb1ip
Fam20a Man2c1 Sox4 Itih2 Gpt2 Loxl3 St6gal1 Hoxb6 Net1 Clip4 Chst1 Serf2 Cdk6 Ctsl Adgrl1 Vcan Egr1 Mical2 Mrc2 Zfp618 Pxylp1 Ccnd2 Fam114a1 Cercam Fam3c
Vegfd Arhgdib Fez1 Smim3 L1cam Gars1 Sox12 Armcx4 Map1a Xkr5 Epb41l4a Piezo2 Vill Adgrg6 Psd3 Cyp1b1 Adam19 Myo1b Mcam Slc7a11 Ncam1 Lrrc32 Dzip1 Mcf2l Sash1
Vim Rps3a2 Tcaf1 Bdnf Zeb2 Dusp6 Pdia4 Thsd7a P4ha2 Syne2 Lgr6 S100a16 Itgb7 Rcn1 Tuba1a Dpysl3 Siglecg Dennd2a Crlf1 Pkd2 Plxnb1 Grb10 Efemp1 Glipr1 Ahr
Epdr1 Limd2 Rab3b Pltp Tmem45a Mrgprf Ccn3 Plxna1 Arhgap31 Gsdmd Ccbe1 Gxylt2 Plat Tbc1d2b Col1a2 Rnf145 Stx2 Olfml2b Trim44 Glb1 Usp22 Rpn2 Nes Ptpn13 Fam171a1 Bcat1
Slc1a4 Sdc3 Sestd1 Oaf Map1b Pros1 Ampd3 Sspn Enpp1 Emilin2 Ctsz Tnc Gypc Spp1 Creb3l1 D630045J12Rik Gjb2 Pck2 Nin Kif21b Stk39 Sipa1l2 Carm1 Sdc1 Mex3a
Col3a1 Cacna1a Prkg2 B2m Rap1gap2 Tpm3-rs7 Arrb1 Lox Igf2bp2 Egfr Pcolce2 Tbx15 Bgn Esyt1 Gramd4 Spcs3 Dkk2 Col6a3 Kif3c Lgals9 Mgp Thbd Slc44a2 Amotl1 Slc38a1
Nid1 Wipf1 Adam8 Akr1b8 Atf5 Oxr1 Nmt2 Cd276 Man1c1 Zmynd8 Cd24a Map4 Adgra2 Prkar1b Prkca Sema3c Col6a2 Nkain1 Vldlr Fstl1 Tcn2 Plekha2 Cdsn Col6a1

Down-regulated or lower (250):
AIM1 Cks1b Pcdh18 Hsf2 Idi1 Nrp2 Ano1 Msh2 Htra1 Acta2 S100a6 Gask1b Rabggtb Col4a5 Ptprm Cisd2 Ssr2 Ect2 Esr1 Cdkn3 Anxa8 Rpl7l1 Bex3 Specc1 Kctd12b
Acat2 Hdgf Slc12a7 Gfm1 Lamtor5 Gmps Pip5k1a Gphr Aqp1 Rab12 Tnfrsf10b Ccna2 Col10a1 Pag1 Sulf1 Myl12a Wwtr1 Peg10 Ilf2 Hoxd11 Nemp1 Serp1 Gpsm2 Rnf115 Mpp1
Slit2 Ptprf Gulp1 Tjp1 Msh6 Cebpz Fxr1 Cpne3 Eps8l2 Psma5 Gabarapl1 Neto2 Plpp1 Gdnf Dis3 Slc24a3 Sqle Hs6st2 Ptprk Dnttip2 Sox2 Plrg1 Thbs1 Msx2 Cacna1c
Flrt3 Dnajb4 Spart Insig1 Fdps Adk Ccn1 Pa2g4 Vcp Fez2 Nt5dc1 Mcl1 Pole3 Lrrc8c Akirin1 Etfdh Plin2 Pcsk6 Pttg1ip Ajuba Capza1 Ndc1 Tjp2 Cers2 Tbx20
Ca12 Apln Pdhb Slc16a1 Sgms2 Ube2d3 Plekhh2 Unc5c Csde1 Gabpb2 Endod1 Slc25a24 Ssx2ip Ctps1 Erfe F2rl1 Cnn3 Smpdl3b Slc33a1 Arhgap24 Dchs2 Ssr3 Prkci Afg2a Spire1
Atp11a Nedd9 Klra4 Elovl6 Psmb4 Perp Gnl2 Man1a Emp1 Clcc1 Wdr45 Mecom Slc72a1 Cdc20 Gpr176 Mrpl9 Trim33 Selenot Uqcrh Pkp1 Apex1 Efna1 Calm2 Ston1 Slc1a3
Gjb3 Cgn Plk2 Rps3a1 Adgrl3 Acer3 Gng5 Hspa4l Map2 Dlc1 Mme Fam107b Fyb2 Larp7 Lurap1l Arf2 4930523C07Rik Noct Abi3bp Tdg Hs2st1 Amot Prss23 Fabp5 Coro2a
Ankrd44 Ppp2r5d Ctnnal1 Zfhx4 Tmem86a Cdc42ep3 Adgrl2 Nbea Nmd3 Tiparp S100a11 Amd1 Tcp11l1 Impa1 Arnt Nuak1 P3h2 Ube2q1 Pfn2 Wdfy1 Gsto1 5830417I10Rik Plagl1 Rnf13 Shtn1
Pmvk Col8a1 Fhl1 Nfib Fgfr2 Pwwp3b Sorbs2 Anxa5 Nedd4l Ptprd Zmat3 Als2cl Gm2a Rbm8a Depdc7 LHFP Bmp4 Sh3rf2 Suox Snx27 Ddah1 Hsph1 Ttll7 Mdm2 Adcy7
Pmaip1 Ddx20 Lypd6 Krt18 Snx7 Mfn1 Coch Elmod1 Sgk3 Epb41l2 Syde2 Ostc Ablim1 Ankrd13c Lats2 Afdn Gclm Plekha7 Anp32e Hsp90ab1 Cct3 Zranb2 Irs2 Tpm3 Atp1b1
